Gene activation affects response to chemical in K-562, rigosertib 900.0 nM
Homo sapiens, BioGRID ORCS

activation of hit genes results in decreased sensitivity to rigosertib (positive rho score) or increased sensitivity to rigosertib (negative rho score)

Cells: K-562 (Chronic Myeloid Leukemia Cell Line)
Setup: Drug Exposure, 15 Days, rigosertib 900.0 nM
Phenotype: response to chemicals
Library: CRISPRa (Weissman, 2014) (CRISPRa, activation, sunCas9)
Format: Pool, positive and negative selection
Genes scored: 31977
Analysis: Log2 Fold Change (L2FC)
Hit criterion: Score.1 (Rho (Log2e Treated vs. Untreated)) > 0.15 OR Score.1 (Rho (Log2e Treated vs. Untreated)) < -0.15
Study: Jost M (2017), PMID 28985505

Hits (666):
PRTG, ATL1, IGDCC3, DUSP9, FOXO4, RHOXF2, RHOXF2B, TACC3, FEV, HOXC13, PSRC1, HOXA13, FOXL2, FOXA1, FOXL2NB, ZBTB10, SLC4A1, PTPN1, IER5L, PRDM1, CBL, POU3F2, CTSD, FOXF1, IKZF3,
IGF2BP1, MAP3K21, PTMA, HOXB9, FNDC5, CLDN6, MEIS1, JUN, MAP4, MIDN, ARRDC3, FOXA3, UBASH3B, CBFA2T3, TUBA1C, SGO2, SLC6A9, CKS1B, UBASH3A, AHR, CBARP, RBPMS2, SAMD1, LYL1, RASA2,
GTSE1, HNF4A, NADK, ARID1A, PLEKHO2, RTN2, PTPN9, LHX1, SGK1, NEUROG2, BPGM, PRR12, pseudo_13162, ATP8A1, SESN2, DLGAP3, EDA, PLCH1, PTPN12, TFAP2A, CYB561D1, SLC4A2, AMOTL1, TOB1, CNN1,
CNNM4, LRFN4, E2F1, CGGBP1, SIRT1, JPT2, FOXO1, RNF223, ARHGEF2, TSPAN5, CPEB1, NEUROG3, TROAP, pseudo_14077, TYR, MEIS2, WNK4, RPL36AL, pseudo_6697, CREBBP, PTCD2, CHRD, KLHL14, UGT8, TRIM13,
YAP1, PITX1, MAP4K3, NEFL, SERPINH1, RRH, PGM2L1, APOA1, BAIAP2, TSPYL2, ZBTB42, pseudo_6956, ZEB2, DCUN1D1, STRN4, pseudo_5688, pseudo_13167, ZBTB1, C21orf58, ESRP1, SPRED1, MLEC, SETD5, MEX3B, pseudo_5821,
pseudo_12788, CRYBA2, MEMO1, TMEM92, SIX4, CBLB, ZNF334, TSC22D1, C1orf216, EIF5, EIF4G1, PGA5, ZNF362, OTOP2, H3-3A, LCN15, ANKFY1, TSC22D4, MAST2, PHOX2A, CFAP418, RASA3, EMP2, pseudo_11687, CDC42,
FAM110C, GABARAPL1, POU5F1, SIX2, H3C15, MAZ, HACL2, SOHLH2, RRM1, LCTL, pseudo_8107, HOXD13, RUNX1T1, pseudo_15251, CNTD1, SNX25, PALB2, DLGAP5, MIER3, ZNF160, pseudo_9144, CBFA2T2, pseudo_3749, MAP4K5, pseudo_5905,
ACTG1, DNPEP, NME6, CA5B, DUSP7, RADX, DHX9, MARK2, GPRC5B, KIAA1614, TAF4B, NR2F2, FOS, pseudo_1768, CDKN1B, SVIL, INCENP, SELENOW, IFT81, SKP2, PTPRT, RNF183, SLC39A13, DBX2, pseudo_1289,
DENND2B, ADAMTS6, TGFBR2, NAV1, CPAMD8, pseudo_8866, UBTF, ZNF318, PGA3, CDKN2AIP, GNAL, CYGB, SMAD2, NR5A1, pseudo_15427, pseudo_13176, ZBTB25, MAX, OSBPL3, pseudo_9414, SETD1B, pseudo_15655, DENND2D, DLG5, SEC14L3,
pseudo_609, pseudo_13961, pseudo_14265, NPNT, CACNA1G, KIAA0040, INSM2, WNT9B, pseudo_12626, MPP3, UNC50, LONRF1, pseudo_10899, IGSF1, pseudo_1191, COL1A2, pseudo_13914, pseudo_5824, pseudo_7130, ZNF121, MIA3, LDB2, MITF, CYB5R5, GPR137C,
BHLHE40, P3H1, C1orf21, MAD2L2, pseudo_638, NUDT1, FLNB, RIPOR1, pseudo_798, pseudo_13043, RRM2, CAPNS1, MIB2, PAN3, NFYA, pseudo_11494, NTRK3, PPP4R3A, pseudo_10615, DSTYK, SOX10, SNAI1, SLC43A2, PKNOX1, ABCG2,
SIGLEC1, DNMT3B, pseudo_8637, SLC35G5, MAPK3, FGFRL1, CDKN2C, pseudo_14946, CLASP1, pseudo_306, CPEB4, ZNF800, TUBA4A, NDUFB9, ACVR2A, RIF1, PRSS22, CTNNB1, HCRT, FAM89A, CENPI, CETN1, ATP5F1E, POLR3C, SLC12A3,
ALPG, IZUMO1, CALM1, ZBP1, KLK6, PHF7, ZC3HAV1L, LMO4, MEX3C, OSR2, pseudo_4701, KIF21B, SESN3, SYCP2L, PTPN13, WDR20, ABLIM2, COL2A1, LHX4, PPP1R12C, SMAGP, IRF2, SYNGR1, pseudo_6679, MSH3,
WRAP73, FBN3, pseudo_8911, ATP5MF, DYNLL2, pseudo_15246, pseudo_15683, TRPS1, MED26, PLBD2, ORC4, ARRB1, LGALS2, CITED1, pseudo_13656, SH3PXD2B, CEP97, pseudo_11899, pseudo_9456, PRR7, ZRANB3, MARCHF9, TREX2, pseudo_5828, PDK3,
ANKH, DHFR, HIF1A, pseudo_14238, CA10, NRDC, pseudo_9194, ASXL1, FOXD4L1, USP27X, pseudo_450, pseudo_5121, MPV17L2, pseudo_2347, TMEM39A, RUNX1, CCDC92, ANKRD11, pseudo_3345, SLC35A5, pseudo_6244, pseudo_4512, PIK3CB, MCOLN3, DST,
SLBP, pseudo_8971, pseudo_8618, SLC60A1, TMEM253, ANKDD1A, RBBP7, pseudo_11455, pseudo_14454, GSTK1, TFAP2C, NEURL2, KLK1, NCOA6, SPAG5, YPEL2, TMEM163, ZFP36L1, pseudo_14060, KISS1, TMEM183A, STXBP5, PXMP2, PLEKHB1, FNDC4,
SLC29A2, GRHL1, pseudo_10833, MEF2B, pseudo_5795, MYO6, LARS2, pseudo_15524, pseudo_984, pseudo_3158, TMEM231, pseudo_11328, NCAM2, pseudo_4170, pseudo_10624, MTERF4, CRIP2, CD81, FUS, pseudo_12414, GAGE12J, pseudo_2204, pseudo_12230, pseudo_2810, IPO5,
PGC, RUVBL2, BTG1, CDKN1A, CNOT1, pseudo_10859, KLF16, ACSM5, DCTN4, RAB8A, HPCA, pseudo_15704, ACVR2B, VANGL1, pseudo_15185, EIF1, MRPS23, pseudo_7859, GDF6, BEST2, SOX7, COQ9, PINX1, pseudo_12588, pseudo_12136,
YWHAQ, pseudo_5447, MAN2A2, GPR3, pseudo_13079, GRIN3A, CYP4F22, pseudo_14574, SHQ1, pseudo_6368, FGD2, ZNF326, TMEM217, NBPF15, PRIMPOL, ANKRD12, KMT2A, FBXO33, pseudo_2104, pseudo_2465, pseudo_1805, UBA52, SDC4, CRK, SPP1,
BAD, ZCCHC24, pseudo_8557, NDFIP1, pseudo_12641, ANKMY1, pseudo_11207, HSPA2, pseudo_11771, GATA6, GXYLT2, RBM24, HDDC3, DIAPH1, pseudo_2275, pseudo_7419, pseudo_11189, GRIK1, FBXO2, ELL, MASP2, BEX3, pseudo_1889, pseudo_3742, GADD45G,
pseudo_684, pseudo_10800, MMGT1, IVNS1ABP, pseudo_11955, PODN, RREB1, SPINDOC, TMEM175, SLC1A5, KCNAB2, GFRA1, pseudo_5834, KLHL9, MYB, RYK, SET, SMTN, CYTL1, ZNF703, PLEK2, pseudo_5105, RC3H2, TJP1, BMP2K,
OGA, pseudo_9430, B3GNT9, pseudo_193, pseudo_7158, pseudo_15849, BBIP1, L3MBTL3, ADAMTS16, MYL12B, NEFM, pseudo_6710, pseudo_2736, AHNAK, pseudo_8787, pseudo_13825, PHACTR1, DELE1, PDS5A, HNRNPU, pseudo_4575, pseudo_4341, GCDH, GAB1, LINS1,
KREMEN2, DHDH, pseudo_5702, CCNC, CDAN1, WDCP, PYGO2, pseudo_9935, TRIM14, MON2, PNKD, IGFBP6, MAML1, SLC38A5, pseudo_12542, pseudo_10591, pseudo_10871, pseudo_6610, UACA, FAM110B, MED14, DPYSL3, SLC2A3, IRF3, KIAA0930,
PDYN, FMNL3, SOX5, ZNF592, CIB2, NR4A1, pseudo_14212, AP4S1, CACNB4, SMARCA4, KCNH2, SAMD4B, pseudo_2861, CHKA, pseudo_3463, TMEM129, TOMM22, ZBTB2, CENPF, SH3BP5, EIF4G2, FRAT2, RNF8, CCND3, PPP2R5A,
PPP2R5E, PRDM6, CDS1, TSC22D2, NSD3, pseudo_11973, TBX3, pseudo_7058, RC3H1, pseudo_45, PEAK3, AKT1, RAB36, MAML2, KIF18A, CPQ, GCH1, SACK1F, CCNJ, pseudo_4126, TOPBP1, GADD45A, EP300, SLC7A1, KIF4A,
SSBP3, HMGN2, CELSR3, HADHA, KLF5, CCDC71L, HDAC6, TUBA1B, IRX5, pseudo_1500, GATA1, PLAG1, TBX2, MIDEAS, GAB2, SERTAD2, SLC38A2, MAP7D1, CCNF, SERTAD1, SLC7A3, SOS1, MAP2K6, TUBB2A, ZC3HAV1,
PPP2R5D, MYC, CSRNP1, SLC25A40, CKAP2, BCR, SLC7A2, BIK, BAK1, TUBB4B, MAP2K3, SLC6A14, KIF18B, KIF11, KLF1, KIF2C
